# DYRK1A knockdown 96h HT29

Organism: Homo sapiens
Source: Enrichr library L1000 Kinase and GPCR Perturbations
Set type: genes differentially expressed after knockdown, knockout, mutation or overexpression of the named gene
Resource: https://clue.io/

Up-regulated or higher (300):
ADAM22, ADAM30, AKIRIN2-AS1, ALK, ANGEL1, AP4E1, APBA1, APC, APPL1, ARL4D, ASCL3, ATAD5, ATF7, ATG10, ATP2B2, ATXN8OS, B3GALT5, B9D2, BBS9, BLTP3B, BRAP, BRD7P3, BRD8, BRSK2, C13ORF41,
C1orf159, CADPS, CCDC30, CCDC57, CCDC92, CCKAR, CCZ1, CDC45, CENPO, CEP162, CEP41, CFAP70, CFAP74, CGGBP1, CHRNE, CIB2, CILK1, CNOT4, CRTC1, CYLC1, CYP4F12, DDR1-DT, DNAH3, DPY19L2P2, DRICH1,
DTNB, DTX2P1-UPK3BP1-PMS2P11, E2F1, EFR3B, EHMT2, ELAC1, EPM2A, EXTL1, F2RL3, FAM114A2, FAM182B, FAM234B, FAM66D, FBXO11, FBXO22, FGD2, GAA, GABARAPL3, GABRA4, GABRR2, GAPDH, GARNL3, GCNT4, GLRA1, GNAO1,
GNG13, GNL3LP1, GNRHR, GP6, GPATCH4, GPATCH8, GPLD1, GPR137, GPR37L1, GPR45, GPR50, GPX5, GRM8, HAUS5, HCG4B, HERC2P3, HESX1, HEYL, HNRNPA3P1, HOXA2, HOXA4, HOXA5, HRH4, HSF2, HTR1F,
HTRA1, HYDIN, IFIH1, IFNA4, IFNA7, IFT122, IGHG1, IL17A, IL1RAPL2, IL21, ING4, IQCH, JAK3, KCNAB1, KCNAB3, KCNB1, KCNC2, KCNJ10, KCNJ9, KDM4D, KDM5A, KIAA0509, KIF20B, KLHL18, KLHL36,
KNL1, KRT19P2, KRT84, LCT, LINC00652, LOC100130331, LOC100287483, LPAL2, LRRC37BP1, LRRC8B, MAGEL2, MC5R, MCF2L2, MCM3AP, MDC1, MEFV, MIR600HG, MKRN3, MLLT11, MLST8, MPHOSPH9, MS4A5, MSH6, MTNR1A, MYEF2,
MYH15, MYH7B, NCAPH2, NDUFAF5, NMBR, NMT1, NOX5, NPHP1, NPVF, NR2C1, NR3C1, NRF1, NUP133, OPN1SW, OR10H3, OR1G1, OR2B2, OR2S2, OXSR1, PAN2, PARP1, PATZ1, PBRM1, PCDH11Y, PCDHGA10,
PDE11A, PDK2, PIK3C3, PIK3R4, PKNOX2, PLSCR2, POU6F1, PPIA, PPP2R2B, PRDM9, PRPS1L1, PSG11, PTPRJ, PUF60, RARB, RAVER2, RBM4B, RCE1, RELB, RFX3, RIC8B, RORB, ROS1, RPL10L, RPL23A,
RPL41, RPLP1, RPS10, RPS24, RPS28, RRH, RXRB, SBNO1, SCAI, SCAND2P, SCN10A, SCN8A, SCUBE3, SDHD, SEMA7A, SETD2, SETD4, SFSWAP, SIK2, SIRT5, SLC16A10, SLC1A4, SLC22A17, SLC26A2, SLC49A3,
SLC9A3, SLCO1A2, SLITRK3, SMC4, SMIM8, SNAP25, SOX4, SP2, SP3P, SPAM1, SPATA6L, SPN, SRRT, SSH1, ST20, STIL, STX2, SUV39H2, SYN2, SYN3, SYT12, TAAR5, TAF6L, TAS2R16, TAS2R4,
TAS2R8, TCL6, TEDC2, TESPA1, TEX12, TEX15, TEX41, THOC5, TIAM2, TIMELESS, TM9SF4, TNKS, TNN, TOP3A, TOP3B, TPT1, TRAIP, TRBC2, TRD, TRPV5, TSC22D3, TSPAN2, TTC21B, TTTY2, U2SURP,
UBE2C, ULK4, USH2A, USP19, USP2, USP21, VENTXP1, VPS50, WASF3, WRAP53, WSCD2, XCR1, ZKSCAN5, ZKSCAN8, ZNF197, ZNF287, ZNF3, ZNF460, ZNF506, ZNF550, ZNF639, ZNF695, ZNF835, ZSWIM1, ZXDB

Down-regulated or lower (300):
AAMP, ABCC6, ABTB2, ACAT2, ACTR3, ADAM15, ADM2, ADRA1B, ADRA1D, ADRB1, AFF3, AGFG1, AGFG2, AGPAT2, AGPS, AGRP, AKAP5, ALOXE3, ALPG, AMBP, AMBRA1, ANKRD2, ARFIP1, ARFIP2, ARID3A,
ARPC2, ARSD, ASB7, ASCL2, ASIP, ATOH1, ATXN7L1, B4GALT2, BRCC3, BTC, C3orf36, CA5A, CABP2, CACNA1B, CACNB1, CAPN11, CARD10, CASP8, CCAR2, CCDC134, CCDC186, CD2BP2, CD58, CDHR5, CDK20,
CDKL5, CDS1, CFAP46, CHIC2, CHRNA4, CHRNA6, CHRNB2, CHRNG, CHST10, CHTOP, CLCN1, CLOCK, CLUHP3, CNGB1, CNTFR, CNTNAP3B, COL17A1, CRACDL, CRYBB2, CSNK1G1, CTAGE11P, CTAGE9, CTNNAL1, CUL3, CUL5,
CYP2U1, DDO, DDX31, DENND2D, DGCR5, DLX6, DNPEP, DUSP13B, EDA, EEF1B2, EFNA2, EIF4E2, ELL, ENTPD5, ENTREP2, ERP44, F11, FASTKD2, FGF16, FIP1L1, FLJ13224, FOXE3, FOXL1, FRS3, GALK2,
GAPVD1, GDNF, GEMIN7, GHSR, GNAT1, GNAT3, GNRH2, GPR107, GPR31, GPR68, GRM2, H1-1, HCRT, HES2, HGFAC, HNF4A, HTR4, HTR5A, ID2B, IFT54, IGHA1, IL5RA, INPP1, IRF3, ISOC1,
JMJD6, JPH2, KCNA2, KCNC4, KLHL35, KLK15, KRT33B, KRT35, KRT37, KRT83, KRTAP1-3, KRTAP4-7, LAMTOR5, LARP7, LBX1, LOC79999, LRRC3, MAGIX, MAML3, MAMLD1, MAN1A2, MAST4, MBL2, MED25, MEF2D,
MEGF6, MGAT2, MGAT3, MLLT1, MMP17, MOB4, MTO1, MTSS2, MVK, MYBPC3, MYCBP, MYCNOS, MYH14, NAA35, NAA80, NECTIN1, NEUROD2, NKX2-8, NPAS1, NPAS3, NR2F6, NR6A1, NSD3, NTF3, NUDT18,
NUP62, NUP88, OCRL, OGG1, OMP, OPRD1, OR10C1, OR10J1, OR12D2, PCDHB17P, PCDHGA9, PCSK6, PDCD1, PDX1, PGRMC1, PHF2, PHLDB1, PITX3, PKNOX1, PKP3, PLCH2, PLEKHG3, PLEKHG6, PNKP, PPP1R2,
PRAMEF10, PRAMEF12, PRRG2, PSMD1, PSPN, PTDSS1, PVT1, PYGL, PYGO1, RAB11FIP5, RAB2A, RAC2, RALGPS1, RAP1GAP, RBBP9, RBP3, REXO4, RIPOR1, RITA1, RNASEL, RNF121, RNF25, RPE65, RPL12, RPL24,
RPL7A, RPL9, RPS19, RPS20, RPS2P45, RSPH14, RTF2, S100A6, SCCPDH, SCTR, SEC24D, SEMA6C, SHANK1, SHC3, SLC12A4, SLC13A2, SLC25A30, SLC26A1, SLC2A8, SLC35A1, SLC35D2, SLC6A11, SLC75A1, SLC7A4, SLC9A2,
SMAD5-AS1, SNAPC4, SOAT2, SP140, SPAG11A, SPDEF, SPIN2A, SRPK2, SSTR1, SSUH2, SULT2A1, TBX1, TBX6, TECTA, TEX10, TEX28, TFDP3, THAP3, TIMP1, TLE1, TMSB10, TMX1, TNXB, TRAPPC3, TRBV10-2,
TREML2, TRIM14, TRMT44, TSGA10, TTPA, TULP1, TXNRD2, UBXN1, UEVLD, UNC45A, URGCP, VAV2, VWA7, WDFY3, WDR12, WNT1, WNT8B, YY2, ZBTB7A, ZNF221, ZNF324B, ZNF343, ZNF609, ZNF839, ZP2
